Organism: Homo sapiens
Source: Enrichr library LINCS L1000 Chem Pert
Set type: genes differentially expressed after treatment with a drug or compound
Resource: https://clue.io/

Up-regulated or higher (65):
AAK1 ADCY9 AKR7A3 ARHGAP19 ARHGAP22 ARMH3 ATN1 ATP2A3 AURKA AXIN1 BHLHE40 BHMT2 BIN3-IT1 CD80 CDKN1B CORO1A CRY2 CTBP2 DBP DNTTIP2 DYNLL1 ERG GAR1 GRN HNF4A
HNRNPUL2 HOXB8 HSPH1 IDS IFT122 IFT74 IGHM IL13RA1 ITGA2 ITGA2B KAT7 KATNA1 KHDRBS3 KRT13 MAU2 MELK MYLK NFATC3 NRP2 NRXN2 NUSAP1 OLFML2B OR7E47P PATJ PKLR
PLEKHH3 PLS1 PLXNA1 PRY PTBP2 PTK2B RBM15B SASH3 SIKE1 SMYD3 SOS2 SSTR3 STX1A SYNGR3 XK

Down-regulated or lower (47):
- CHRNG (cholinergic receptor nicotinic gamma subunit)
- TNFRSF21 (TNF receptor superfamily member 21)
- DAXX (death domain associated protein)
- HEMK1 (HemK methyltransferase 1, mitochondrial release factors N(5)-glutamine)
- ARHGAP28 (Rho GTPase activating protein 28)
- DENR (density regulated re-initiation and release factor)
- ST6GAL1 (ST6 beta-galactoside alpha-2,6-sialyltransferase 1)
- BLMH (bleomycin hydrolase)
- TMT1A (thiol methyltransferase 1A)
- LAMB4 (laminin subunit beta 4)
- PYY (peptide YY)
- XBP1 (X-box binding protein 1)
- RMC1 (regulator of MON1-CCZ1)
- CLDN7 (claudin 7)
- CDC14B (cell division cycle 14B)
- B4GALT7 (beta-1,4-galactosyltransferase 7)
- DOCK9 (dedicator of cytokinesis 9)
- GNA14 (G protein subunit alpha 14)
- DSG2 (desmoglein 2)
- ARID5B (AT-rich interaction domain 5B)
- BBS4 (Bardet-Biedl syndrome 4)
- DCAF11 (DDB1 and CUL4 associated factor 11)
- ARHGAP25 (Rho GTPase activating protein 25)
- SLC26A1 (solute carrier family 26 member 1)
- HLA-DRA (major histocompatibility complex, class II, DR alpha)
- PAX8 (paired box 8)
- OXA1L (OXA1L mitochondrial inner membrane insertase)
- DRD1 (dopamine receptor D1)
- CRYZ (crystallin zeta)
- DLGAP1 (DLG associated protein 1)
- APMAP (adipocyte plasma membrane associated protein)
- DPYD (dihydropyrimidine dehydrogenase)
- TMEM230 (transmembrane protein 230)
- DKC1 (dyskerin pseudouridine synthase 1)
- AQP1 (aquaporin 1 (Colton blood group))
- ATF1 (activating transcription factor 1)
- HNRNPH3 (heterogeneous nuclear ribonucleoprotein H3)
- FZD9 (frizzled class receptor 9)
- NOTCH1 (notch receptor 1)
- IKBKB (inhibitor of nuclear factor kappa B kinase subunit beta)
- ATP2B3 (ATPase plasma membrane Ca2+ transporting 3)
- CFLAR (CASP8 and FADD like apoptosis regulator)
- PAIP1 (poly(A) binding protein interacting protein 1)
- CARMIL1 (capping protein regulator and myosin 1 linker 1)
- RREB1 (ras responsive element binding protein 1)
- ANGPT2 (angiopoietin 2)
- ENPP1 (ectonucleotide pyrophosphatase/phosphodiesterase 1)

Gene list: CPC006 MDST8 6H-mln4924-11.1
